BRD-K19220233_JNK-9L_HS578T_24_h_10_um
Homo sapiens, Harmonizome dataset LINCS L1000 CMAP Signatures of Differentially Expressed Genes for Small Molecules

Set type: small molecule perturbation
Association: gene-small molecule associations by differential expression of gene following small molecule perturbation
Measurement: gene expression by L1000 assay

Increased expression (177):
IL1B, GRB14, ADI1, COL11A1, EPHX1, EFNB2, C7, DUSP4, NCF2, GNAI1, AQP9, MDK, AQP1, VAV3, SOX17, F13A1, TPST2, TFAP2B, PLBD1, TMEM14B, PLA2G2A, SMYD3, SFRP4, AOX1, TMEM231,
BLNK, CFI, PTGDS, C1R, MFAP5, TIMP3, SULF1, SYNGR2, CADM1, PPT1, EPB41L4B, EGR3, CTSO, FOLR1, FGFR2, EGFL6, GREM1, GALNT6, CILP, TPSAB1, AOC3, EFEMP1, PBLD, EGF, ZNF331,
EFHC2, LRRC15, CERS6, FOSB, SLC6A8, TYROBP, CXCL10, PCSK6, HGF, CHI3L1, FABP1, TPD52, LAMP3, IL13RA2, XIST, KIF5C, TPSB2, ANK3, PDE9A, MXRA7, SELENOP, PRKCI, CLEC7A, CXADR, AMFR,
ANGPTL2, CSRP2, HLA-DQA1, GUCY1A1, CFB, OMD, ITM2C, SPON1, 1060P11.3, PDE2A, SPARCL1, IDS, ATF3, EXPH5, ADH1B, CKB, RNF130, KRAS, CD46, FBLN1, CXCL8, KNG1, GPNMB, GUK1, IFITM1,
MCUR1, ZNF467, ITGB1BP1, FGL2, BBLN, CLEC4A, NR4A1, NR4A2, TSPAN7, ANXA11, RRAGD, CTSV, IL1R1, GNB5, LGMN, CPE, ADIRF, EIF5A, CLIC2, PRKCQ, F2R, CPVL, SLC39A4, KRT8, RAPGEF5,
SCNN1A, ITPR1, GPM6A, EGR1, ERBB4, SEPTIN6, PRKAR2B, PCK1, AREG, CTTN, SERPINF1, GUCY1B1, PECAM1, CYP26A1, LAMP2, ABCC4, GULP1, TTC3, NPTX2, RBP1, ANO1, IL7R, FHL1, ATP10B, MYO5C,
TWIST1, VEGFB, EML1, RARRES2, MDFIC, MXRA5, CD84, NR4A3, NINJ2, FZD5, CCL20, ASPN, FYB1, TMSB15A, NMU, CD9, MMP12, H1-2, GPC4, CCN2, GEM, BIK, ALDH5A1, THY1, GGCX,
FGFR3, NQO2

Decreased expression (110):
- ABCF3 (ATP binding cassette subfamily F member 3)
- ADGRG2 (adhesion G protein-coupled receptor G2)
- ADM (adrenomedullin)
- AKR1B10 (aldo-keto reductase family 1 member B10)
- ARHGEF2 (Rho/Rac guanine nucleotide exchange factor 2)
- ATF5 (activating transcription factor 5)
- ATP1B1 (ATPase Na+/K+ transporting subunit beta 1)
- AURKA (aurora kinase A)
- BAG3 (BAG cochaperone 3)
- BASP1 (brain abundant membrane attached signal protein 1)
- BLCAP (BLCAP apoptosis inducing factor)
- CALML3 (calmodulin like 3)
- CALML5 (calmodulin like 5)
- CBR3 (carbonyl reductase 3)
- CCNA2 (cyclin A2)
- CCT5 (chaperonin containing TCP1 subunit 5)
- CDC20 (cell division cycle 20)
- CDK1 (cyclin dependent kinase 1)
- CSE1L (chromosome segregation 1 like)
- DDIT4 (DNA damage inducible transcript 4)
- DDX39A (DExD-box helicase 39A)
- DDX3Y (DEAD-box helicase 3 Y-linked)
- DLGAP5 (DLG associated protein 5)
- DNAJA1 (DnaJ heat shock protein family (Hsp40) member A1)
- DNAJB1 (DnaJ heat shock protein family (Hsp40) member B1)
- EIF2S2 (eukaryotic translation initiation factor 2 subunit beta)
- EPS8 (EGFR pathway substrate 8, signaling adaptor)
- G3BP1 (G3BP stress granule assembly factor 1)
- GABRP (gamma-aminobutyric acid type A receptor subunit pi)
- GLOD4 (glyoxalase domain containing 4)
- GRB10 (growth factor receptor bound protein 10)
- HMGCS1 (3-hydroxy-3-methylglutaryl-CoA synthase 1)
- HMOX1 (heme oxygenase 1)
- HNRNPA1 (heterogeneous nuclear ribonucleoprotein A1)
- HNRNPM (heterogeneous nuclear ribonucleoprotein M)
- HSPA1A (heat shock protein family A (Hsp70) member 1A)
- HSPA5 (heat shock protein family A (Hsp70) member 5)
- HSPA8 (heat shock protein family A (Hsp70) member 8)
- HSPH1 (heat shock protein family H (Hsp110) member 1)
- ID2 (inhibitor of DNA binding 2)
- IDI1 (isopentenyl-diphosphate delta isomerase 1)
- IGHD (immunoglobulin heavy constant delta)
- IGKC (immunoglobulin kappa constant)
- IGKV1-5 (immunoglobulin kappa variable 1-5)
- IVNS1ABP (influenza virus NS1A binding protein)
- JUN (Jun proto-oncogene, AP-1 transcription factor subunit)
- KANK1 (KN motif and ankyrin repeat domains 1)
- KDM5D (lysine demethylase 5D)
- KEAP1 (kelch like ECH associated protein 1)
- KIF20A (kinesin family member 20A)
- KPNA2 (karyopherin subunit alpha 2)
- KRT15 (keratin 15)
- KRT6B (keratin 6B)
- KRT7 (keratin 7)
- LASP1 (LIM and SH3 protein 1)
- LBR (lamin B receptor)
- MARCKS (myristoylated alanine rich protein kinase C substrate)
- MARCKSL1 (MARCKS like 1)
- MKNK2 (MAPK interacting serine/threonine kinase 2)
- MYBPC1 (myosin binding protein C1)
- MYO10 (myosin X)
- NEFL (neurofilament light chain)
- NUP62 (nucleoporin 62)
- PCLAF (PCNA clamp associated factor)
- PCNA (proliferating cell nuclear antigen)
- PDE4DIP (phosphodiesterase 4D interacting protein)
- PEG10 (paternally expressed 10)
- PEX11A (peroxisomal biogenesis factor 11 alpha)
- PLIN2 (perilipin 2)
- PLK1 (polo like kinase 1)
- POP4 (POP4 ribonuclease P/MRP subunit)
- POU2AF1 (POU class 2 homeobox associating factor 1)
- PSMD11 (proteasome 26S subunit, non-ATPase 11)
- PTTG1 (PTTG1 regulator of sister chromatid separation, securin)
- PTX3 (pentraxin 3)
- PWP1 (PWP1 homolog, endonuclein)
- RASA1 (RAS p21 protein activator 1)
- RBBP4 (RB binding protein 4, chromatin remodeling factor)
- REV3L (REV3 like, DNA directed polymerase zeta catalytic subunit)
- RFTN1 (raftlin, lipid raft linker 1)
- RIN2 (Ras and Rab interactor 2)
- RPS4Y1 (ribosomal protein S4 Y-linked 1)
- RRAGA (Ras related GTP binding A)
- SCAND1 (SCAN domain containing 1)
- SEC14L1 (SEC14 like lipid binding 1)
- SLC16A3 (solute carrier family 16 member 3)
- SMAD3 (SMAD family member 3)
- SMC4 (structural maintenance of chromosomes 4)
- SNAP25 (synaptosome associated protein 25)
- SRC (SRC proto-oncogene, non-receptor tyrosine kinase)
- SRGN (serglycin)
- SRSF1 (serine and arginine rich splicing factor 1)
- SYNCRIP (synaptotagmin binding cytoplasmic RNA interacting protein)
- TCN1 (transcobalamin 1)
- TNFRSF11B (TNF receptor superfamily member 11b)
- TOP2A (DNA topoisomerase II alpha)
- TRA2B (transformer 2 beta homolog)
- TRAM2 (translocation associated membrane protein 2)
- TRAPPC3 (trafficking protein particle complex subunit 3)
- TSPYL5 (TSPY like 5)
- TUBB (tubulin beta class I)
- TUBB4B (tubulin beta 4B class IVb)
- TXLNA (taxilin alpha)
- TXNRD1 (thioredoxin reductase 1)
- TYMS (thymidylate synthetase)
- UBE2C (ubiquitin conjugating enzyme E2 C)
- VCP (valosin containing protein)
- XBP1 (X-box binding protein 1)
- YWHAE (tyrosine 3-monooxygenase/tryptophan 5-monooxygenase activation protein epsilon)
- ZIC1 (Zic family zinc finger 1)
